Gene set: lomustine-7050
Species: Homo sapiens
Database: Harmonizome dataset CMAP Signatures of Differentially Expressed Genes for Small Molecules
Set type: small molecule perturbation
Association: gene-small molecule associations by differential expression of gene following small molecule perturbation
Measurement: gene expression by microarray

Increased expression (100):
- AKR1B10 (aldo-keto reductase family 1 member B10)
- HMOX1 (heme oxygenase 1)
- GABARAPL1 (GABA type A receptor associated protein like 1)
- ASNS (asparagine synthetase (glutamine-hydrolyzing))
- HSPA1L (heat shock protein family A (Hsp70) member 1 like)
- ID4 (inhibitor of DNA binding 4)
- EZH1 (enhancer of zeste 1 polycomb repressive complex 2 subunit)
- CYP17A1 (cytochrome P450 family 17 subfamily A member 1)
- CACFD1 (calcium channel flower domain containing 1)
- DHRS9 (dehydrogenase/reductase 9)
- HSPA6 (heat shock protein family A (Hsp70) member 6)
- CYP3A4 (cytochrome P450 family 3 subfamily A member 4)
- CXCL3 (C-X-C motif chemokine ligand 3)
- PPP1R15A (protein phosphatase 1 regulatory subunit 15A)
- TIGD6 (tigger transposable element derived 6)
- EIF1 (eukaryotic translation initiation factor 1)
- CAMK2B (calcium/calmodulin dependent protein kinase II beta)
- STC2 (stanniocalcin 2)
- FBXL15 (F-box and leucine rich repeat protein 15)
- TBX2 (T-box transcription factor 2)
- NAV3 (neuron navigator 3)
- MYL4 (myosin light chain 4)
- EPM2A (EPM2A glucan phosphatase, laforin)
- UNC13A (unc-13 homolog A)
- HSPH1 (heat shock protein family H (Hsp110) member 1)
- FLI1 (Fli-1 proto-oncogene, ETS transcription factor)
- MAPK8 (mitogen-activated protein kinase 8)
- KLF3 (KLF transcription factor 3)
- OSGIN1 (oxidative stress induced growth inhibitor 1)
- GCLC (glutamate-cysteine ligase catalytic subunit)
- METTL5 (methyltransferase 5, N6-adenosine)
- RND3 (Rho family GTPase 3)
- PFKFB2 (6-phosphofructo-2-kinase/fructose-2,6-biphosphatase 2)
- BAZ2A (bromodomain adjacent to zinc finger domain 2A)
- SLC1A4 (solute carrier family 1 member 4)
- SRR (serine racemase)
- ALOXE3 (arachidonate epidermal lipoxygenase 3)
- AKR1C1 (aldo-keto reductase family 1 member C1)
- ZBTB22 (zinc finger and BTB domain containing 22)
- VAMP2 (vesicle associated membrane protein 2)
- B4GALNT1 (beta-1,4-N-acetyl-galactosaminyltransferase 1)
- ZNF473 (zinc finger protein 473)
- THRAP3 (thyroid hormone receptor associated protein 3)
- GLS (glutaminase)
- IL1R1 (interleukin 1 receptor type 1)
- ZNF10 (zinc finger protein 10)
- DNAJB1 (DnaJ heat shock protein family (Hsp40) member B1)
- DUSP1 (dual specificity phosphatase 1)
- SULT1A2 (sulfotransferase family 1A member 2)
- ABCB9 (ATP binding cassette subfamily B member 9)
- KCTD13 (potassium channel tetramerization domain containing 13)
- BICD1 (BICD cargo adaptor 1)
- SLC7A1 (solute carrier family 7 member 1)
- DOCK10 (dedicator of cytokinesis 10)
- MECP2 (methyl-CpG binding protein 2)
- PEX26 (peroxisomal biogenesis factor 26)
- DNAJB9 (DnaJ heat shock protein family (Hsp40) member B9)
- FOSL2 (FOS like 2, AP-1 transcription factor subunit)
- SLC7A11 (solute carrier family 7 member 11)
- PCGF3 (polycomb group ring finger 3)
- AKR1C2 (aldo-keto reductase family 1 member C2)
- CREB3L1 (cAMP responsive element binding protein 3 like 1)
- EFR3B (EFR3 homolog B)
- KMO (kynurenine 3-monooxygenase)
- CMKLR2 (chemerin chemokine-like receptor 2)
- DDIT3 (DNA damage inducible transcript 3)
- GPATCH4 (G-patch domain containing 4 (gene/pseudogene))
- PMAIP1 (phorbol-12-myristate-13-acetate-induced protein 1)
- RABEP2 (rabaptin, RAB GTPase binding effector protein 2)
- COX6A2 (cytochrome c oxidase subunit 6A2)
- ZNF609 (zinc finger protein 609)
- DNAJB4 (DnaJ heat shock protein family (Hsp40) member B4)
- FGL1 (fibrinogen like 1)
- MMP14 (matrix metallopeptidase 14)
- KIR2DL3 (killer cell immunoglobulin like receptor, two Ig domains and long cytoplasmic tail 3)
- BCL2L13 (BCL2 like 13)
- FH (fumarate hydratase)
- RASAL2 (RAS protein activator like 2)
- KCTD7 (potassium channel tetramerization domain containing 7)
- SORBS1 (sorbin and SH3 domain containing 1)
- PCK2 (phosphoenolpyruvate carboxykinase 2, mitochondrial)
- MLLT10 (MLLT10 histone lysine methyltransferase DOT1L cofactor)
- SLC3A2 (solute carrier family 3 member 2)
- GRK2 (G protein-coupled receptor kinase 2)
- DOHH (deoxyhypusine hydroxylase)
- ARG2 (arginase 2)
- PPP4R4 (protein phosphatase 4 regulatory subunit 4)
- BMAL1 (basic helix-loop-helix ARNT like 1)
- STYK1 (STY kinase 1)
- CYP39A1 (cytochrome P450 family 39 subfamily A member 1)
- SCAND2P (SCAN domain containing 2 pseudogene)
- NUPR1 (nuclear protein 1, transcriptional regulator)
- ATF3 (activating transcription factor 3)
- GCNT3 (glucosaminyl (N-acetyl) transferase 3, mucin type)
- CHAC1 (ChaC glutathione specific gamma-glutamylcyclotransferase 1)
- APOL2 (apolipoprotein L2)
- ALPK1 (alpha kinase 1)
- C11orf71 (chromosome 11 open reading frame 71)
- MICB (MHC class I polypeptide-related sequence B)
- MIR22HG (MIR22 host gene)

Decreased expression (99):
C6orf47, FKBPL, FAM111A, ZNF215, H2BC4, CCNA2, ZFHX3, PLEKHA2, TANC2, GMIP, SCAI, CHST2, NHLRC2, ZHX2, PAIP2B, DCBLD2, PLPP3, TNFSF15, BEX4, JCAD, IRAK4, SLC31A2, TUBGCP5, TOGARAM1, IFIT3,
AAAS, BDH1, KIF15, TSKU, BCAS3, NOL12, BRIP1, ZNF33B, TIPIN, CDCA3, FZD4, RANBP6, H1-0, PTPRU, SYNPO, MMACHC, CRIP2, RNF122, TMEM156, ACTR3B, CA5BP1, NDE1, E2F8, TNFRSF12A, PDK1,
ME3, H1-10, INAVA, ANG, TSPAN12, PSRC1, RASA2, DENND2B, HOXC6, TXNIP, ARHGEF16, CWF19L1, MYL9, PIK3C2B, TENM4, G0S2, PTX3, DBR1, KIF23, SPATA7, ANXA2P3, ELAVL2, HOXB13, WNT7A, MXD3,
LPAR6, IL1B, F2R, CHST12, OTULINL, P2RX4, GLCE, MRTFB, CCNJL, RAP1GAP2, PMEPA1, IFIT1, PRKCD, VASH2, GBX2, ITPKB, CSRNP3, FZD8, ITGA2, CCDC106, TRMT2A, CD83, EML4, C3
